Organism: Homo sapiens
Source: Harmonizome dataset NIBR DRUG-seq U2OS MoA Box Gene Expression Profiles
Set type: drug perturbation
Association: gene-drug perturbation associations by differential expression of gene following drug perturbation
Measurement: gene expression by RNA-seq

Increased expression (6):
- RHOG (ras homolog family member G)
- PPDPF (pancreatic progenitor cell differentiation and proliferation factor)
- COX4I1 (cytochrome c oxidase subunit 4I1)
- UBC (ubiquitin C)
- RPL18A (ribosomal protein L18a)
- C19orf33 (chromosome 19 open reading frame 33)

Decreased expression (5):
- C15orf61 (chromosome 15 open reading frame 61)
- CEP250 (centrosomal protein 250)
- JPT1 (Jupiter microtubule associated homolog 1)
- RPL11 (ribosomal protein L11)
- ALG12 (ALG12 alpha-1,6-mannosyltransferase)

Gene set: BD-10-ZH17_1uM
Dose=1uM, 2-[3-[[(2R)-2-(4,5-diphenyl-1,3-oxazol-2-yl)pyrrolidin-1-yl]methyl]phenoxy]acetic acid, Prostanoid IP Agonists targeting PTGIR (Novartis, 10139047)
Link: https://pubchem.ncbi.nlm.nih.gov/compound/10139047
